RMC-6236_HCT15
Homo sapiens, Harmonizome dataset Tahoe Therapeutics Tahoe 100M Perturbation Atlas

RMC-6236 perturbation in HCT15 cell line (Tahoe Therapeutics)

Set type: drug perturbation
Association: gene-drug perturbation associations by differential expression of gene following drug perturbation
Measurement: gene expression by RNA-seq

Increased expression (100):
EEF2, PCBP2, HSP90B1, NPM1, PPP1R15A, GBE1, EEF1A1, EIF4G2, BRD2, TXNIP, INTS6, HSPA8, RACK1, FTH1, EIF5, EIF1, P4HA1, RPL3, SRRM2, GOLGA4, LRRC23, ZNF638, SFTPA2, CANX, RPS2,
ITGA2, ATF4, RPS3, BNIP3L, SERPINB1, CRIM1, CTSB, HNRNPA1, RUNX1, EIF3A, RPL26, HIVEP2, FLNA, TMF1, EPRS1, RPL12, RPS18, HOMER1, SON, RPS8, HSP90AA1, MACROD2, RPS4X, DSPP, SLC9A1,
LOC102724023, HSP90AB1, TPI1, B2M, BHLHE40, PDIA4, TBC1D15, JUN, RIPK1, RPS3A, ZSWIM6, RPS12, DNAJA1, YWHAG, SPTAN1, APLP2, CTNNA1, ZC3H11A, DNAJC5, RPS7, SRRM1, DMXL2, SMARCA2, CLU, PLOD2,
PIK3R3, XPOT, TMTC2, PGM3, ZRANB1, RPL18, CDC14A, SLC12A2, RPS26, ITSN2, IFIT2, USP9X, BMS1, SERINC1, ERO1B, ASAP1, MATR3, RPL7, DDX3X, SARS1, DNAJC3, SF3A1, CALCOCO2, ST13, GNL2

Decreased expression (100):
GAPDH, PTMA, FAT1, NDRG1, NFAT5, SCD, TBC1D22A, TMSB10, KPNB1, PKM, TOP2A, APBB2, SERINC5, HNRNPA2B1, PHLDA1, ACTG1, TENM3, TUBA1B, DLG1, PATJ, POTEF, TPM4, SLC38A2, MED13L, ERRFI1,
KRT19, ACTN4, MKI67, ANKRD17, LPP, GNB1, SLCO1B3, NPEPPS, KMT2E, MKLN1, LOC112694756, TUBB, XPO1, DCBLD2, GNPDA1, CACNB4, EIF4G3, SEC31A, IGF2BP3, ASPH, TMEM123, HSPD1, PTK2, SETD5, MEF2A,
TXNRD1, SHROOM3, HMGA1, SMC4, ITGB4, CDCP1, DDX17, KRT8, DIAPH3, NF1, PAN3, HMGA2, PABPC1, WASF2, PGK1, ACACA, ANKIB1, MBD5, CNOT1, P4HB, GNAS, TUBA1C, MGAT5, HMGB1, S100A6,
RAD51B, NUCKS1, CYB5B, BIRC6, GPRC5A, RHOA, EREG, MSI2, TAOK1, MYOF, INSIG1, CENPF, UBE2E2, S100A10, TCF12, WAC, DNM2, RIC1, ANKRD11, VTI1A, PFN1, HNRNPK, ZNF207, DENND4C, RTN4
